Organism: Homo sapiens
Source: Enrichr library HDSigDB Human 2021
Set type: gene signatures collected for Huntington's disease research
Resource: https://www.hdinhd.org/

Genes (425):
ENPP2, KIF2C, STEAP3, ST6GALNAC3, RUMY4, NDE1, COL12A1, PNO1, GALNT10, HS6ST3, CNBP, F3, PDE4D, INPPL1, FOXD4L6, CORIN, MIMS2, CALCRL, DNAI3, NIPAL2, RAB33A, PLA2R1, SYTL5, FOXP2, CAV2,
CHST9, ADAMTS16, ZNF595, THSD7B, FSIP2, FAS, ZNF263, HABP4, RUMY2, CD82, SERPINF2, PAPSS2, DCHS2, TSSC4, MCF2L, POLR2C, MAST4, ALCAM, SERTM1, MMRN1, ZNF836, IRAK1, RAB3D, EOLA1, SMTN,
CKS2, CCDC92, APOBEC3F, PARP14, DOP1B, ITPRIPL2, NKX2-1, ZNF90, EDNRB, EMB, TSHZ3, H2BC11, FOXD4L5, H4C15, PCDH15, DDIT3, ZNF716, ZNF732, APOBEC3B, GSTM5, ZNF728, FAM86B1, PCDHA1, PIM3, ACTA2,
TP53, ZNF280D, KCNMA1, BUD31, ALG10, YRDC, INKA2, AKNAD1, ZNF462, PIGZ, RPL39L, TTC9C, KLHL13, SV2C, DSP, EEF2KMT, ACER3, DTX3L, RP9, ST18, ST8SIA4, POLE4, SCUBE3, PTGER3, FAM135B,
H4C16, SCD, LHX4, SLC24A1, TMEM65, NACC2, TRMT112, DGKG, TMOD2, RRM2B, ARHGAP18, ENTPD3, H4C3, CDH1, SIM2, EMP1, CMTM5, PIEZO2, LOX, ARHGAP24, IGFBP3, UNC5D, ETS1, NKX6-2, RPS19BP1,
MICOS10-NBL1, TLE2, PIM1, DACH2, TCP1, ILDR2, TEX14, DCC, RUMY1, FLI1, FREM2, ELK1, TLN2, ZNF490, PIP4P1, IQSEC3, COL25A1, SCN1A, NEGR1, LGI2, FRZB, PRELID1, LANCL3, EFNB1, PRPF3,
CD109, H4C4, RPS13, FGF14, BANF1, TFPI, F5, HGSNAT, APOBEC3G, FDFT1, CCND1, TFF3, GSTM4, CHAC1, PPP1R1C, SLC7A2, CCDC85A, POLR1H, ZNF557, ITIH5, FZD5, CLK3, MANF, ITGA1, MXRA8,
APOBEC3D, GSTM1, FKBP4, WNT8B, PCDH19, OLFML2A, RUMY3, PAPPA, INPP5D, ZNF221, NEK2, GABRB2, EXOSC5, H2AJ, MICALL1, ADAM12, ATF4, CEBPA, STX4, RNF113A, SLC22A15, LRP2, INSYN2A, TEX9, PCDHA9,
DPH2, PCSK2, TTLL9, GASK1B, MCF2, NBL1, CA14, TEF, H4C9, SKIDA1, SOHLH2, CALB1, TFPI2, CFLAR, KCNC2, TRPC5, KITLG, ADAMTS5, CYP1B1, STK17B, LRRC10B, MYL9, HMGB2, AP1S3, ALG10B,
ASIC4, POU3F1, PAMR1, POLE3, SULF1, PARP8, BRS3, DBP, SELENOK, SCNM1, EOLA2, RBMS3, CD36, FST, ZNF267, DIPK2A, NXPH1, SLIT2, YARS1, PCDH20, PIK3R1, ZMAT3, ZNF117, ATP8A2, FOXD4L4,
ANK3, SIAH2, COL14A1, IGFBP7, LHX6, SEMA3C, ADAMTS12, NKAIN2, PHACTR2, OSER1, FOXA1, WDR45B, APOBEC3H, CDK2AP2, H2BC18, SERPINE1, TOMM40, ZNF558, NTN1, CD70, WFDC1, EIF1, EMG1, ADARB2, BNIP1,
VXN, H4C12, MYOM1, PON2, SMOC2, TTC6, IAPP, ZNF536, NGDN, PARP9, RSL1D1, ZNF841, ZNRD2, SCN9A, ZNF284, WDR46, COL23A1, SRGAP3, IMPDH2, OGFRL1, KHDRBS3, STIM1, FUT1, MRPS22, CTSO,
ZIC3, SLC16A12, AFF2, SAMD5, H4C14, ABCA8, DHRS2, ANG, HHIP, TP53INP1, ZFHX2, CCDC9, FGFR3, PPL, PRKACB, NXT1, FGF19, LGR5, SF3A1, NUBP2, C2CD2, MYOF, ZNF718, PLA2G3, LIF,
PCDHA2, SH3D19, PPP1R15A, SYF2, PCDHB7, DCDC2, FAM86B2, GSX1, NR1D1, PLAGL1, AMIGO2, CACNG8, DUSP6, PRLHR, ZFAND2A, RCN3, DDX47, THBS1, LUZP2, CCNA1, ANAPC10, TFEB, A2M, KIF26B, SLCO5A1,
SCN2A, H1-2, IL13RA1, H4C1, KLF16, FKRP, NKX6-1, RSL24D1, COL9A1, ZNF726, TIGAR, RCN1, NOVA1, PFDN6, FOXD4L3, H4C8, CDH6, SNHG9, MT2A, DUSP5, SHH, PACRGL, RASGRF2, CCDC169-SOHLH2, RELA,
DRD2, FOXD4, FOSL1, TFB2M, SOX14, SERPINB9, GRAMD2B, TENM2, KCNIP4, PCDHA3, PI15, ATF5, XKR4, FOXD4L1, ATP9A, SPON1, EPHA2, DKK2, TACR1, PKIB, MPC1, GPC3, NKD1, SLC3A2, H4C13,
H4C5, GAD1, VGLL3, DRAM1, PLEKHG2, NFIC, PTCHD4, SP5, RPH3A, LIMK1, H4C2, NUDT9, ZNF708, CXCR5, NALCN, H4C11, RBMS1, CCDC163, MT1X, IRS4, AHSA1, RPL36A, KDR, PNP, H4C6

Gene set: Genes Changed In HD Vs Control iPSCs After 60 D Of Differentiation GSE109534
Study: GSE109534
